Gene set: Dhcr7 KO mouse GSE39811 sample 3081
Species: Mus musculus
Database: Enrichr library Gene Perturbations from GEO
Study: GSE39811
Set type: genes differentially expressed after knockdown, knockout, mutation or overexpression of the named gene
Resource: http://www.ncbi.nlm.nih.gov/geo/

Up-regulated or higher (301):
Aacs, Aars1, Aco2, Actb, Actr2, Adh5, Aggf1, Ap1m1, Apex1, Arl1, Arl2bp, Arl3, Arl6ip1, Arpc3, Atad1, Atf4, Atp2a2, Atp5f1a, Atp5f1b, Atp5mf, Atp5mk, Atp5pb, Atp6v0b, Atp6v0d1, B3gat3,
Bax, Bclaf1, Bex3, Bok, C11ORF95, C12ORF57, C14ORF1, C14ORF166, C14ORF2, C16ORF13, C20ORF24, C5ORF30, C8ORF46, C9ORF142, Capns1, Capzb, Carhsp1, Cat, Cbfb, Cbx3, Cct3, Cct4, Cdc42se2, Cdca4, Cdk4,
Celsr3, Chchd2, Chst1, Cirbp, Clic1, Clpx, Cnih2, Commd3, Cope, Cops5, Coq7, Cox6b1, Cpe, Cryzl1, Ctnnbl1, Cuedc1, Dars1, Dctn5, Ddah2, Ddx17, Ddx5, Dhcr24, Dhx36, Dmwd, Dnaja1,
Dnajc5, Dpm1, Dpysl3, Drap1, Echs1, Eef1a1, Eef1g, EIF2S3, Eif4a2, Eif4g2, Elovl6, Elp1, Erh, Esd, Fabp3, Fau, Fbxw9, Fdft1, Fdps, Fkbp3, Fscn1, Gadd45gip1, Glo1, Glrx2, Gmfb,
Gng3, Gpc2, Gpm6b, Gpx4, Grb10, Gstm3, Gtf2h2, H1f0, H2ax, H4c16, HBG2, Hmgcr, Hsbp1, Hspd1, Idh1, Idh2, Idh3b, Idi1, Inpp5f, Itm2b, Bri3, Kctd13, Laptm4a, Lbr, Lin7c,
Lmnb1, Macroh2a2, Magoh, Mapk8ip1, Mark3, Mat2b, Midn, Pfn2, Mrpl50, Mrps18a, Mrps22, Mrps23, Mrps24, Mrps33, Mtch1, Mtch2, Mvd, Myo7a, Myt1, Naca, Nbr1, Ndn, Ndufs8, Nme1, Nnat,
Npc2, Nr2f2, Nsdhl, Nsg1, Nt5c3, Nucleolin, Nxf1, Oaz2, OR2T4, Paip2, Pax3, Pcna, Pdcd5, Pdia3, Pfdn2, Pgk1, Pgrmc1, Picalm, Pigx, Pik3r3, Pja1, Pmm1, Pmvk, Pnrc2, Polr2g,
Ppia, Ppid, Ppil1, Ppp1ca, Ppp2r1a, Prdx3, Cap1, Psma1, Psma2, Psma3, Psma7, Psmb6, Psmd13, Psmd14, Psmd7, Psmd8, Pwp1, Rab33a, Rac3, Rack1, Rap1a, Rbl1, Rbm4, Rcn2, Rer1,
Rgs2, Rnf34, Rnf5, Rnps1, Rpa3, Rpl11, Rpl13, Rpl13a, Rpl19, Rpl23, Rpl24, Rpl27, Rpl27a, Rpl36al, Rpl38, Rpl4, Rpl5, Rpl6, Rplp2, Rprm, Rps10, Rps14, Rps15, Rps18, Rps19,
Rps24, Rps29, Rps3, RPS4Y1, Rps7, Rraga, Rwdd1, Sbk1, Sc5d, Scn11a, Scnm1, Sdcbp, Sdhb, Sec61b, Sec61g, Selenok, Senp6, Serf2, Wbp4, Slc19a1, Slc25a17, Slc25a3, Slc25a5, Slc38a2, Smarca2,
Snca, Sncg, Snrpd3, Snx1, Acat2, Sqle, Ssb, Stmn2, Stmn4, Strap, Tac1, Taf9, Taldo1, Tbc1d10b, Tbca, Tceal9, Timm9, Tkt, Tm2d1, Tm7sf2, Tomm22, Top2b, Trappc4, Trp53inp2, Tsc22d3,
Tspan13, Tspan3, Ttll1, Ttr, Tuba8, Tubb4a, Tusc1, Ube2d3, Ube2e1, Ube2i, Ube2m, Uqcrfs1, UQCRHL, Usp47, Wbp11, Wsb2, Ypel3, Ywhab, Ywhae, Ywhag, Zc3h11a, Zfp1, Zfp423, Zfp629, Zic1,
Zic2

Down-regulated or lower (299):
Mrps27, Raly, Rpl7, Sst, C19ORF43, Usp1, Rps5, Ap2s1, Rpl35, Prkar1a, Slc29a4, Khsrp, Rbmx, Kcmf1, Dpf2, Atp6v0c, Cct7, Tnc, Ascc1, Rps17, Atp5f1d, Top1, Smarca4, Mapk6, Smarcd3,
C19ORF52, St8sia2, Glul, Ckb, Basp1, Ccnd2, Pdcd6, Mmd, Oaz1, Acadvl, Gstp1, Psmb5, Dnajc19, Sdha, Skp1, Psmd6, Coxfa4, Selenow, Pum2, Actr3, Snrpb2, Eif2s1, Fth1, Ndufs7, Dbnl,
Atxn2l, Maged1, Fkrp, Gnl3l, Mgst3, Mif, Ndufa6, Dek, Cox6a1, Ndufs6, Rheb, Mrpl18, Rps9, Brd3, Bex4, Ap2m1, Appbp2, Serpinh1, Sap30, Cst3, Chl1, Msh6, Mab21l2, Nono, Psmb2,
Gnai2, Fkbp1a, Ruvbl2, Tmod3, Sec24c, Sox11, Pcp4, Lmnb2, Zcchc12, Praf2, Atp5mc3, Crabp1, Tpm3, Ss18l2, Vcp, C19ORF60, Smap1, Ppp1r1a, Abr, Rps27a, Xpo1, Pcdhgb1, Psma6, Btn1a1, Pdcl3,
Mllt11, Hmgn1, Stip1, Rbm28, Bcl11a, Poldip3, Uqcrb, Ranbp1, Ywhaq, Dnmt1, Trim28, Inppl1, Dock7, Rpn1, Pgls, Cox7a2, Gatad2a, Pde6g, Prc1, Tsc2, Cdc42bpb, Tmem50a, Zfp462, Pcbp2, Lypla2,
Ddah1, Cacnb3, Igfbp2, Csnk2b, Pcbp1, Npm3, Mrpl20, Col3a1, Hdac2, Cnih4, Bsg, Macroh2a1, Mcf2l, Cmas, Ppp1r11, Kif5c, Vbp1, Fabp7, Ccna2, Ppp1r14b, Rabac1, FTL, Mrps18b, Snu13, Ssbp3,
Psmb7, Tdg, Mtx2, Clns1a, Rpl37a, HIST1H2BD, Akt1, Ddx39a, Pafah1b3, Scg3, Rtn3, Dnajb6, Jpt1, Lsm3, Ica1, H2az1, Trim25, Hoxa5, Ywhaz, Gpx1, Rpl3, Hadhb, Nfix, Fem1c, Sfpq,
Prdx4, Sirt2, Mdh2, Epn1, Vdac3, Eef1d, Snurf, Rpl10a, Fkbp4, Ttyh3, Ccni, Gprin1, Cd81, Sumo1, Chd8, Zfp637, Npdc1, Vps35, Nlgn2, Nsmce1, Cpne2, Ndufa9, Rtn1, Uhrf2, Uchl1,
Ndufc2, Pgam1, Kdelr2, Prdx2, Igf2, Med25, Arid2, Gars1, Chmp2a, Scoc, Sumo2, Wdr26, Taf10, Hibadh, Gtf2i, Rpl18, Rpl8, Cpsf3, Calr, Atp6ap2, Mdk, Sod1, Ppp2r2b, Eif2b1, Jam3,
Sparc, Alg2, Prdx6, Pcsk1n, Gnb1, Tubg1, Rps16, Hpcal1, Ndufa2, Gpr162, Stmn3, Ddx1, Mea1, Rps26, Gnb2, Mrfap1, Foxg1, Pabpc1, Rpl30, Gapdh, Tomm70a, Nup88, Crmp1, Nap1l1, Kpnb1,
Eno1, Rpl39, Pak1ip1, Tm2d2, Actr1a, Stmn1, Tspan6, Herc1, Gap43, Crym, Asph, Or52w1, Pop5, Etfa, Nek9, Abat, Trappc5, Rbm10, Nme3, Xpo7, Dnaja2, Dbi, Map1lc3b, Oxct1, Rab7,
Hoxb6, Camkk2, Rac1, Mesd, Trim32, Pabpn1, Acadm, Psmb4, Sf3b5, Rpl12, Gprasp1, Cfl1, Ctbp1, Mrps12, Fhl1, Sqstm1, Eif4e2, Ddb1, Ndufb5, Cdkn2d, Cfl2, Mrpl39, Pfn1, Snrpn
